Organism: Homo sapiens
Source: Enrichr library LINCS L1000 Chem Pert Consensus Sigs
Set type: genes differentially expressed after treatment with a drug or compound
Resource: https://maayanlab.cloud/sigcom-lincs/#/Download

Up-regulated or higher (241):
TAGLN2, KPNA2, HSPA8, FKBP11, SMC1A, YWHAB, ENTPD1, KRT19, COL15A1, FASTKD3, PRKCB, CHL1, PLSCR3, BEX1, ACTA2, THAP12, COMMD10, IER5, WFDC1, NHERF1, TF, PSMD11, GNAI1, CCNG1, ELOC,
CETN3, SERPINA6, DLK1, ATP2B4, RBP1, GMFG, ARF6, APOH, ZNF652, RAB1A, ARHGEF40, SCRG1, SLC25A5, PLK2, COPS5, SERPINI1, LAPTM4B, ARHGAP15, LGALS3BP, AP1S2, ALDH5A1, DCK, UQCRC2, CHST2, SCG5,
HEXA, ROBO1, PCSK6, SMYD2, IFI27, MDK, MAGEA6, MGST2, HOMER1, F2R, DKK1, TOB1, DMD, CDKN3, BAX, CX3CR1, AK4, PAK1, GPM6B, IL27RA, VPS13C, PRPS2, GPX2, SET, FADD,
PTPRN2, KIF14, MEIS2, MCL1, IKBKE, PODXL, SRSF5, CDKN2C, SERPINA1, RCN2, GAB2, DNAJA3, MRPS30, CA2, APOA1, NSG1, PPT1, DMBT1, RSL1D1, ARMC1, NREP, CDCA4, AKR1C3, CCNB1, DIO2,
TPK1, TXNL4A, SPINK1, NAP1L1, CTSC, MYCBP, HNRNPH1, AFP, SNAI2, AZIN1, MICAL2, ANP32E, KRT8, ZNF721, HS2ST1, MAF, RFX5, IL1RAP, LANCL2, CXADR, ARTN, PGF, CXCL3, MYO7A, BAG2,
HSD17B2, RPS27L, TCEAL2, ARPC3, MAOB, LSM5, CTTN, DLC1, AMIGO2, PLEKHB1, ADD3, TMEM70, NID1, MYRF, ZNF665, NEDD9, FGA, FGB, RRS1, BST2, TBCA, HAL, POSTN, COL4A5, CCND2,
PLAT, STAU2, CGRRF1, MAMLD1, IMPA1, CHRM3, ARL4A, TENT5A, AGGF1, DHRS2, FGG, PPA1, RELN, RNF34, NAP1L2, MAGEA3, WDR7, GPC3, MAST4, OPHN1, BTG2, WIF1, F2RL1, TPGS2, CNTN1,
PNMA1, CDH18, ENC1, SERPINB1, FCGBP, FUT8, ME2, GNAS, KIAA0753, FST, AKR1B10, MAPKAPK5, BEX3, PDGFC, COL7A1, ARFGEF1, SELENOP, NARS2, STXBP6, NCALD, ERP29, PLCB3, COL4A6, SFN, FDXR,
CDC42, STAR, TFPI, DUSP7, ZC2HC1A, ZNF516, MRPL15, FOSL1, PPP1R12A, LMO4, SFPQ, DROSHA, RBBP7, AURKA, CXCL8, INAVA, TSPAN3, MRPS28, PEG3, RASA4, TESC, LARP1, CLNS1A, SMAP1, ZC3H4,
AKR1C1, ERAP2, TYRP1, EIF2S3, TRAM1, MNAT1, SERPINA5, AKR1C2, EIF5, LYPLA1, ARHGEF6, GLTP, EDN3, HEY1, U2AF1, ABCG1

Down-regulated or lower (246):
S100A8 LAPTM5 BBOX1 FPGS BASP1 PRDX1 TLR4 LTF IL1RN WIPI1 DGKD HSD11B1 FHL1 CST7 COBLL1 CAPG COMP PLA2G15 CD9 PER1 MLF1 ITGBL1 HBB FIS1 KDM5D
FABP4 PAN2 ADH1B FBLN1 TMEM243 DHCR7 CDH6 GLRX RPS4Y1 DEPP1 SC5D IGFBP2 ADM CDK19 BIN1 SLC43A3 C1QB KLHL41 EZR ACAT2 DBI HMGCR TBC1D8 SPOCK1 NAPA
PLIN1 RRBP1 MMP19 HMGCS1 TXNDC9 CDC25B RNF167 USP9Y RETREG1 TNFAIP6 LPIN1 LBP SASH1 GNG11 AK1 FBXO11 FADS2 CALCOCO1 CSGALNACT1 BMP2 MSMO1 GPX3 PDLIM5 SLC1A1 SRC
LMAN2L UST DTL MYH2 SREBF2 NR4A1 ALDH2 INSIG1 GPATCH8 CTNND1 NPY CTBP2 CHI3L1 UBXN6 S100A9 TMEM123 TSPYL5 LZTFL1 EPHX1 TPM2 NNMT GC NBL1 ACSL1 TNFRSF11B
CYP1B1 CYP2E1 TBC1D9 GABARAPL1 PXDN CYBB BCL7A PCNA C1QTNF3 SH3BP4 DHRS3 DSE GMPR NPTX2 PACSIN3 TTC39A GUCY1A1 TBC1D4 PROM1 DDX3Y CYP51A1 MYL2 GPR137B SLC19A2 TACSTD2
AZGP1 TNNC2 LIMCH1 FSD1 RAB20 COL11A1 GLUL SLC44A4 MEOX2 IRS2 SOX11 MS4A1 TRPM4 MCOLN1 CYB5A VPREB3 SERPING1 AKAP12 FZD7 ELOVL5 ATF3 COLEC12 PKD2 AQP9 TYROBP
PLEK TGM2 TCTA SNX11 NTRK2 PBX3 SLC17A3 NFIL3 CD74 TUBB6 GTPBP1 SORBS2 FCER1G UAP1 PDZK1 SCGB1D2 HOXC10 IRF6 PDGFRL JUND MFAP5 BCR COL4A3 SPINK2 EIF1AY
ACACA BGN VCAM1 AQP1 AOX1 ENPP4 CD300A C5AR1 WASHC4 LEPR TNNC1 S100A12 TM7SF2 AUTS2 MGLL AHDC1 CCL4 TMPRSS2 CLC IQCE QPCT CASP2 ZBTB18 KDELR3 CKM
QDPR GSTT1 CD81 MAGEH1 EMP1 SLC3A1 SCD KANK1 PLXNB2 ZSCAN18 RUNX3 HPN GNG12 LSS ECHDC3 FOSB ARHGEF10 SHOX2 SLCO4A1 BCL2A1 RHOB NKG7 HMG20B FOSL2 INSM1
NMT2 IDI1 ENO3 LAT2 FUCA1 ADAMTS1 PACSIN2 DHCR24 TARP GPX1 APMAP PMP22 ARHGEF7 PFKM SQLE RYR1 SCGB2A2 RERE FBP1 UBL3 PLA2G7

Gene list: DY-131
